Organism: Homo sapiens
Source: Enrichr library LINCS L1000 Chem Pert
Set type: genes differentially expressed after treatment with a drug or compound
Resource: https://clue.io/

Up-regulated or higher (134):
- ABCB6 (ATP binding cassette subfamily B member 6 (LAN blood group))
- ADCY9 (adenylate cyclase 9)
- ADRA1A (adrenoceptor alpha 1A)
- AGL (amylo-alpha-1,6-glucosidase and 4-alpha-glucanotransferase)
- ANK1 (ankyrin 1)
- API5 (apoptosis inhibitor 5)
- ARHGAP28 (Rho GTPase activating protein 28)
- ARHGEF12 (Rho guanine nucleotide exchange factor 12)
- ATF1 (activating transcription factor 1)
- ATP1B1 (ATPase Na+/K+ transporting subunit beta 1)
- ATXN2L (ataxin 2 like)
- BNIP3 (BCL2 interacting protein 3)
- BRD3OS (BRD3 opposite strand)
- BTF3P11 (basic transcription factor 3 pseudogene 11)
- CDC42EP1 (CDC42 effector protein 1)
- CEP76 (centrosomal protein 76)
- CMAS (cytidine monophosphate N-acetylneuraminic acid synthetase)
- CNOT4 (CCR4-NOT transcription complex subunit 4)
- COL4A3 (collagen type IV alpha 3 chain)
- CPD (carboxypeptidase D)
- CTNNAL1 (catenin alpha like 1)
- CXCR4 (C-X-C motif chemokine receptor 4)
- CXCR5 (C-X-C motif chemokine receptor 5)
- CYP2E1 (cytochrome P450 family 2 subfamily E member 1)
- DNMT1 (DNA methyltransferase 1)
- ELOVL6 (ELOVL fatty acid elongase 6)
- FOXM1 (forkhead box M1)
- GAPDH (glyceraldehyde-3-phosphate dehydrogenase)
- GATA1 (GATA binding protein 1)
- GMNN (geminin DNA replication inhibitor)
- GPD2 (glycerol-3-phosphate dehydrogenase 2)
- HFE (homeostatic iron regulator)
- HSPG2 (heparan sulfate proteoglycan 2)
- HUNK (hormonally up-regulated Neu-associated kinase)
- HUS1 (HUS1 checkpoint clamp component)
- ID3 (inhibitor of DNA binding 3)
- ID4 (inhibitor of DNA binding 4)
- IDUA (alpha-L-iduronidase)
- IGHM (immunoglobulin heavy constant mu)
- IGHMBP2 (immunoglobulin mu DNA binding protein 2)
- IL13RA1 (interleukin 13 receptor subunit alpha 1)
- IL16 (interleukin 16)
- INO80B (INO80 complex subunit B)
- IREB2 (iron responsive element binding protein 2)
- ITGA2B (integrin subunit alpha 2b)
- ITGB1BP1 (integrin subunit beta 1 binding protein 1)
- ITGB5 (integrin subunit beta 5)
- ITM2B (integral membrane protein 2B)
- ITSN1 (intersectin 1)
- KAT7 (lysine acetyltransferase 7)
- KAT8 (lysine acetyltransferase 8)
- KATNA1 (katanin catalytic subunit A1)
- KCNF1 (potassium voltage-gated channel modifier subfamily F member 1)
- KCNS1 (potassium voltage-gated channel modifier subfamily S member 1)
- KDM4A (lysine demethylase 4A)
- KHDRBS3 (KH RNA binding domain containing, signal transduction associated 3)
- KIAA0894
- KIF18B (kinesin family member 18B)
- KIF22 (kinesin family member 22)
- KRT4 (keratin 4)
- LIMCH1 (LIM and calponin homology domains 1)
- LMX1B (LIM homeobox transcription factor 1 beta)
- LRP3 (LDL receptor related protein 3)
- MAPKBP1 (mitogen-activated protein kinase binding protein 1)
- MARS1 (methionyl-tRNA synthetase 1)
- MFNG (MFNG O-fucosylpeptide 3-beta-N-acetylglucosaminyltransferase)
- MLEC (malectin)
- MOCS2 (molybdenum cofactor synthesis 2)
- MPP3 (MAGUK p55 scaffold protein 3)
- MPZL1 (myelin protein zero like 1)
- MTCL1 (microtubule crosslinking factor 1)
- NASP (nuclear autoantigenic sperm protein)
- NPEPL1 (aminopeptidase like 1)
- NPTN (neuroplastin)
- NR3C1 (nuclear receptor subfamily 3 group C member 1)
- NUDT21 (nudix hydrolase 21)
- OSBPL7 (oxysterol binding protein like 7)
- P2RY13 (purinergic receptor P2Y13)
- PATJ (PATJ crumbs cell polarity complex component)
- PCBD1 (pterin-4 alpha-carbinolamine dehydratase 1)
- PCLAF (PCNA clamp associated factor)
- PCNA (proliferating cell nuclear antigen)
- PGAM1 (phosphoglycerate mutase 1)
- PHKA1 (phosphorylase kinase regulatory subunit alpha 1)
- PIP4K2A (phosphatidylinositol-5-phosphate 4-kinase type 2 alpha)
- PLXNB2 (plexin B2)
- POLR1HASP (POLR1H antisense, pseudogene)
- PPIA (peptidylprolyl isomerase A)
- PPP1R14B (protein phosphatase 1 regulatory inhibitor subunit 14B)
- PPP2R5D (protein phosphatase 2 regulatory subunit B'delta)
- PPP3R1 (protein phosphatase 3 regulatory subunit B, alpha)
- PRPF4 (pre-mRNA splicing tri-snRNP complex factor PRPF4)
- PRR14 (proline rich 14)
- PRY (PTPN13 like Y-linked)
- PSG3 (pregnancy specific beta-1-glycoprotein 3)
- PTMA (prothymosin alpha)
- RBKS (ribokinase)
- REEP4 (receptor accessory protein 4)
- RPA1 (replication protein A1)
- RREB1 (ras responsive element binding protein 1)
- SEC63 (SEC63 protein translocation regulator)
- SFRP1 (secreted frizzled related protein 1)
- SIGLEC8 (sialic acid binding Ig like lectin 8)
- SMC3 (structural maintenance of chromosomes 3)
- SNX11 (sorting nexin 11)
- SPICE1 (spindle and centriole associated protein 1)
- TAPBPL (TAP binding protein like)
- TEAD3 (TEA domain transcription factor 3)
- TIMP3 (TIMP metallopeptidase inhibitor 3)
- TJAP1 (tight junction associated protein 1)
- TM4SF1 (transmembrane 4 L six family member 1)
- TM9SF1 (transmembrane 9 superfamily member 1)
- TOX4 (TOX high mobility group box family member 4)
- TRAPPC6A (trafficking protein particle complex subunit 6A)
- TXNRD1 (thioredoxin reductase 1)
- UBR7 (ubiquitin protein ligase E3 component n-recognin 7)
- USP15 (ubiquitin specific peptidase 15)
- WASHC3 (WASH complex subunit 3)
- WSB1 (WD repeat and SOCS box containing 1)
- ZNF10 (zinc finger protein 10)
- ZNF362 (zinc finger protein 362)
- ZNF839 (zinc finger protein 839)
- ZNF84 (zinc finger protein 84)
- ZNF93 (zinc finger protein 93)
- ZNHIT1 (zinc finger HIT-type containing 1)
- ZNRF4 (zinc and ring finger 4)
- ZP2 (zona pellucida glycoprotein 2)
- ZPBP (zona pellucida binding protein)
- ZRSR2 (zinc finger CCCH-type, RNA binding motif and serine/arginine rich 2)
- ZSCAN12 (zinc finger and SCAN domain containing 12)
- ZSCAN16 (zinc finger and SCAN domain containing 16)
- ZYX (zyxin)
- ZZEF1 (zinc finger ZZ-type and EF-hand domain containing 1)
- ZZZ3 (zinc finger ZZ-type containing 3)

Down-regulated or lower (31):
ADCY2 ADM ARHGAP25 BABAM2 C6orf62 CD69 CD84 CEP164 CGREF1 CHD7 CHI3L1 CIB2 CLPP CPS1 CPS1-IT1 CRB1 CSNK2A1 DENR DHRS2 EHMT1 EPB41L2 EPHA7 HCN2 HEBP1 LYRM1
NMT1 PPP1R17 PUM2 REX1BD TNFRSF4 ZWILCH

Gene list: CPC002 HA1E 24H-cgp 37157-10.0
